Organism: Homo sapiens
Source: DSigDB
Evidence: expression signature from Connectivity Map microarrays

Up in HL60 cells (1):
MBTPS2

Compound: nalidixic acid
